# HNRNPA1 A549 knockdown GSE76151

Organism: Homo sapiens
Source: Enrichr library RNA-Seq Disease Gene and Drug Signatures from GEO
Set type: genes differentially expressed between conditions of a GEO RNA-seq study
Resource: http://www.ncbi.nlm.nih.gov/geo/

Up-regulated or higher (497):
ABCC2 ABCF2 ACLY ACSL1 ACSL3 ACSL4 ADGRG6 ADPGK AGFG1 AGGF1 AGR2 AHCYL2 AHR AHSA1 AKR1B10 AKR1C3 ALDOA AP1G1 AP1S1 AP2S1 AP5M1 APIP APRT ARFGEF2 ARHGAP12
ARPC5 ASAH1 ASPH ATF4 ATP2B1 ATP5F1A ATP5F1E ATP5MK ATP5PB ATP6V0E1 ATP6V1C1 ATP6V1E1 ATP6V1G1 B2M BASP1 BCAP31 BCAT1 BCCIP BEX3 BMS1 BNIP2 BOLA2B BPNT1 BTBD1 BTBD9
BZW1 C1QBP CA12 CAAP1 CALM2 CAPRIN1 CAST CCPG1 CCT2 CCT3 CCT5 CCT8 CD44 CD55 CD63 CDC123 CEACAM6 CEBPZ CEBPZOS CEP20 CHCHD3 CHMP5 CLDN12 CLDND1 CLIC4
CLTA CLTC CLU CNBP CNOT1 COL5A2 COLGALT1 COMMD4 COX4I1 COX5B COX6A1 COX6B1 COX6C COX7B COX7C CPD CREG1 CRYBG3 CTB-63M22 CTNNB1 CTSA CTSC CTSD CTSL CTTN
CXCL5 CXCL8 CYB5B CYBA CYCS CYP51A1 DAZAP2 DCPH1 DCTN6 DDHD2 DDX3Y DDX46 DDX56 DHRS3 DKK1 DMAC1 DPY19L1 DUSP16 DUSP4 DYNC1H1 DYNC1LI2 DYNLT3 EDF1 EGLN1 EIF2S2
EIF2S3 EIF3A EIF3B EIF3D EIF3K EIF3M EIF4A1 EIF4A2 EIF4EBP2 ELL2 ELOB ENC1 EPDR1 EPRS1 EREG ERGIC2 ERLEC1 ERO1A FADS1 FADS2 FAM20B FASTKD2 FAU FBXO21 FBXO28
FBXW2 FDFT1 FDX1 FEZ2 FGA FGF23 FGL1 FLRT3 FMNL2 FNDC3B G6PD GALE GAPDH GARS1 GHITM GMFB GNS GPCPD1 GPM6A GPR107 GPRC5C GRN GSR HEATR5A HEXA
HEXB HIGD1A HNRNPR HSD17B12 HSPA1B HSPA4 HSPA8 HSPA9 HSPE1 HSPH1 ID1 ID2 IDH1 IDH3A IDH3B IER5L IGFBP3 INSL4 IPO7 IQGAP2 IRAK2 ITFG1 ITGA2 ITGA3 ITGA6
ITGB1 ITGB1P1 ITGB5 JSRP1 JUP KANK1 KCNJ2 KIF5B KRT19 KRT81 KYNU LAMP2 LAPTM4B LARS1 LDHB LIN7C LIPA LMAN1 LONRF1 LONRF2 LPAR4 LPGAT1 LRPPRC M6PR MALL
MAN2C1 MAPK1 MARS1 MAT2A MBNL1 MCM3 MCRIP1 MDH1 MEST MET METAP2 MGAT4B MID1 MLLT3 MMADHC MMP7 MRPL30 MRPS16 MRPS23 MRPS33 MRTO4 MSMO1 MTHFD2 MTIF2 MTPN
MTUS1 NACA NAMPT NARS1 NBR1 NCALD NCOA7 NDUFA1 NDUFAB1 NDUFS5 NDUFV2 NECAP1 NETO2 NEU1 NFKBIA NGRN NHP2 NMD3 NME1 NPC1 NQO1 NRCAM NRIP1 NUP155 OAS1
OAZ1 OGT OSTM1 PAFAH1B2 PANK3 PARD6B PCM1 PCNA PCSK9 PDHA1 PDHX PDLIM5 PEPD PERP PFKFB2 PFKM PGAM5 PGK1 PGM2L1 PHB1 PHLDA1 PLA2G4A PLAUR PLCG2 PLLP
POLR3D PON2 PPEF2 PPP4R2 PRDX1 PRELID1 PRELID3B PREPL PRKAR1A PRKCA PRPF6 PRPF8 PSG2 PSMA6 PSMB5 PSMD8 PTCH2 PTGES PTGR1 PTGS2 PTP4A1 RAB27B RAB5IF RABEP1 RAD50
RANBP2 RAPH1 RARS1 RASA2 RASEF RBCK1 RBM19 RBM25 RBM8A RDH10 RETSAT RIMBP3C RIMKLB RLIM RNF14 RP11-176H8 RP11-382A20 RPL10A RPL11 RPL13 RPL13A RPL17 RPL18A RPL19 RPL21
RPL22 RPL22L1 RPL23 RPL23A RPL26 RPL3 RPL32 RPL34 RPL35A RPL36 RPL36A RPL37 RPL37A RPL38 RPL39 RPL4 RPL41 RPL6 RPL7 RPL9 RPL9P8 RPLP0 RPLP2 RPS10 RPS11
RPS12 RPS13 RPS14 RPS17 RPS18 RPS2 RPS20 RPS23 RPS25 RPS26 RPS27 RPS27A RPS29 RPS3A RPS4Y1 RPS5 RPS6 RPS8 RPS9 RRP15 RSL24D1 SACK1A SCAMP1 SCD SDCBP
SDHD SEC23IP SECISBP2 SELENOH SERF2 SF3B3 SGPL1 SGPP1 SINHCAF SINHCAFP3 SLC12A2 SLC16A4 SLC25A11 SLC25A6 SLC35B2 SLC35B4 SLC38A1 SLC39A10 SLC39A14 SLC39A9 SLC3A2 SLC71A1 SLPI SMIM30 SNRPB
SNRPB2 SOD2 SPAG9 SPART SPP1 SPRING1 SQSTM1 SRGN SRP9 SRPRB SRXN1 STAT1 STEAP1 STEAP2 STT3B SUB1 SURF4 TAF1D TAF7 TALDO1 TAOK1 TDP2 TESC TFPI TFPI2
TFRC TMED2 TMED4 TMEM147 TMSB10 TMX1 TNFRSF10D TNPO1 TOMM22 TOMM40 TOMM7 TPBG TPT1 TRIB3 TRMT112 TRUB2 TSPAN3 TVP23B TXN TXNRD1 UBA2 UBASH3B UBB UCHL1 UQCRB
UQCRFS1 UQCRQ USP16 USP8 UTP20 VDAC2 VMA21 VTN WARS1 WASHC2C XRCC6 YIPF6 YWHAG ZC3H15 ZC3HAV1 ZFR ZMPSTE24 ZNF121 ZNF146 ZNF302 ZNF354B ZPR1

Down-regulated or lower (498):
ANLN, TRIM16L, TPM4, CAPNS1, MT-CO2, SACS, PPIA, PTPA, AMIGO2, ZBTB38, TUBA4A, COL18A1, SMC1A, RPL8, ANKLE2, ACTG1, NRP2, ATP1B1, ADAM9, PTPRJ, CDV3, DHX15, MYO1B, H3C12, STMN1,
H2BC13, PLEKHA1, MAP1B, PPP1R14B, SLC6A6, PDIA4, KRT8, CDH2, PLOD2, KIF11, ACTN4, FRK, HMGB1, PRSS23, ETNK1, MELK, SRSF6, SLC27A2, CNPY2, MYH9, TUBB, LRRC59, HNRNPC, AKR1C2, TMEM64,
RIF1, EMC10, MTDH, PEBP1, TMEM245, ANXA8L1, KIF1C, IGFBP4, SPINT2, H2AC20, NSD1, ACACA, COPA, HDLBP, ERMP1, HNRNPDL, SPTBN1, KTN1, SRSF1, RTN4, LMNA, RCN1, FKBP4, LDHA, MYH10,
RPLP1, RBM47, ATP2A2, H4C2, RNF19A, B4GALT1, ANXA4, CENPF, EIF4B, CCDC14, DDB1, CYBRD1, CCNB1, USP22, FSTL1, PWP1, CD24, CDH1, H4C4, SLC7A11, PSAP, TOP2A, SMG1, MDH2, WSB2,
YWHAZ, MYLK, EIF2S1, PSMD2, HNRNPK, PPP6R3, BRI3BP, GPD2, ERBIN, TGFBI, FAT1, AFG3L2, MT-CYB, SCO1, H1-4, VPS13C, RASSF2, BICC1, SFPQ, CAVIN1, P4HB, CAV2, H1-2, GLUD1, BIRC5,
DERL1, TBC1D14, HMGN1, FKBP9, JAG1, MARCKS, ZDHHC20, YBX1, ANXA3, HMGN2, H2AC13, MORF4L1, ANXA1, PKM, CFH, RBBP7, DENND11, COL4A2, ATRX, NDST1, SEMA3C, NOP10, PAICS, RPS3, CALM1,
CHD3, TRIM16, SRC, VMP1, ALYREF, USP34, GALNT7, EIF5A, LBH, VDAC1, BCLAF1, ATP1A1, CANX, HNRNPL, FGFR1, DGKD, KRT18, RTN3, MESD, SERPINE1, TPM1, YWHAQ, ASCC3, RANBP1, ESYT2,
H2AC4, PTDSS1, H4C5, KDM5A, SARAF, TUBA1B, FSTL3, PDXK, AC010970, HACD3, NRG1, XPO1, TTC3, ATP5F1B, ZBTB20, HNRNPA1, CHST3, DAPK1, ARPP19, S100A16, KRT7, RPL10, PPIB, FAM168B, NRP1,
CCDC80, TMEM106C, HSDL2, SYNE1, VCP, DDX17, VCAN, ENO1, TM9SF3, RAB2A, VCL, AURKA, KPNA4, MT-CO1, TGFBR1, NEDD4, SPTAN1, DCBLD2, FN1, ARHGAP11A, RAD23B, NR3C1, PRC1, H2BC5, TES,
SAR1A, H1-3, CLPTM1L, DEK, MDM2, DIS3L, SLC7A5, CAV1, AXL, ECT2, SP3, XRCC5, PDE3A, KPNA2, H2AC18, TRIM28, TM4SF1, SRSF3, TMEM97, ABCC4, EEF1A1, THBS1, TGFBR2, TMOD3, COL4A1,
IQGAP1, INSIG1, CD46, USP9X, GLS, MPRIP, AHCY, DST, MAP7, RPL7L1, RO60, VIM, PDK4, TMEM123, PTP4A2, ERGIC1, HNRNPUL1, TRIO, YWHAE, CPS1, PYGL, LBR, LASP1, HDGF, SNX5,
WDR1, HINT1, SEC23A, DCP2, CMTM4, H2BC18, H4C11, TUBA1A, ALCAM, ALDH1B1, PMEPA1, CH507-42P11, RPL15, TEAD1, SREK1, CPLANE1, CCNG1, BBX, FLVCR1, HMOX1, FOS, SRSF2, NRSN1, MYO10, SEC61A1,
UGDH, CNN3, CDKN1A, RHOB, TEX261, NTRK3, DDOST, PAPPA, MCM7, PSMA7, ILF2, NUCKS1, GALNT10, RDX, ANO6, CCND1, ZFAND5, CHD9, HSP90AA1, XPR1, EIF1AX, TUBB4B, SKIL, CD164, HNRNPH1,
KARS1, HERC2P2, TLCD4, H2AC19, KPNB1, H4C14, CDC42, MICA, DDX21, TMEM106B, ABCC3, H2BC4, VPS35, TPX2, TUBB6, FLNB, THRAP3, AKAP13, BAZ1B, HMGB3, MT-CO3, TRIP13, PRDX3, PFKFB3, PHC3,
CD109, IGSF3, CCND3, CAP1, LPP, ALDH3A1, MAVS, PTGES3, IL6ST, HIF1A, PVR, EEF1G, SRSF11, PLK2, SFT2D2, H3C2, IRF2BP2, RPS16, H2AC6, H4C3, TJP1, H3C15, S100A10, ECPAS, CEP55,
SMC4, H3-3B, RPL7A, CDK6, C12orf75, SERBP1, PARD3, H3C14, AP000769, RPS27L, DBN1, H2BC11, H4C8, THOC2, TAGLN2, TPI1, ARHGAP29, INPP4B, IDI1, RNF213, DHX9, YME1L1, H3C13, MYOF, SLCO1B3,
TUBA1C, GDI2, SPDL1, HNRNPU, SYNE2, PFKP, ETS2, JPT2, CAPN2, UQCRC2, ABLIM1, UACA, ITGAV, AUP1, ACTB, GTF2IP4, SSR3, HAVCR1, EGLN2, CHORDC1, AHNAK, UBR4, H2AC12, NPC2, TRAM1,
EWSR1, CPLX2, GPRC5A, ZBED5, VPS13A, HSPD1, PTBP1, GCC2, U2AF2, RBMX, PFN1, FOSL2, MKI67, H2AC11, FTH1, TMEM183A, SUPT5H, JAK1, RBM39, ACTR2, CHP1, RPS19, SMARCC1, HNRNPA2B1, SPTLC1,
MSH6, MORF4L2, AHNAK2, RPS6KB1, JPT1, KIF23, LGR4, EIF4G2, PARP4, FLNA, GSTP1, PRKDC, TOMM70, RAB3B, CHMP3, ATP13A3, H4C15, LSM14A, MTHFD1, EIF4H, TXNDC5, ARL4C, TMSB4X, TNS3, CEMIP2,
HSP90AB1, RAP1B, IPO5, ARF1, COTL1, H2BC21, ROCK2, GTF2I, CTNNA1, BAAT, CBX5, MCL1, H3C10, NIPA2, PRPF40A, RRM1, ALDH3B1, RRP1B, SNRNP70, NPTN, ALPK2, UBC, MYL6

Study: GSE76151
